Set: CPC015 MCF7 24H-cgp 20712 dihydrochloride-10.0
Species: Homo sapiens
Database: Enrichr library LINCS L1000 Chem Pert
Set type: genes differentially expressed after treatment with a drug or compound
Resource: https://clue.io/

Up-regulated or higher (15):
ADAP1, ADCYAP1, AP1M2, APOBEC3A, APOBEC3B, CAT, CD84, CDC20, CEP76, CFH, DIPK2B, GHR, HLF, HLTF, IDH2

Down-regulated or lower (16):
- BMP3 (bone morphogenetic protein 3)
- CD7 (CD7 molecule)
- DLEC1 (DLEC1 cilia and flagella associated protein)
- GPD2 (glycerol-3-phosphate dehydrogenase 2)
- IL12A (interleukin 12A)
- MTHFD2 (methylenetetrahydrofolate dehydrogenase (NADP+ dependent) 2, methenyltetrahydrofolate cyclohydrolase)
- NOX1 (NADPH oxidase 1)
- NPAS2 (neuronal PAS domain protein 2)
- NRSN2 (neurensin 2)
- NRTN (neurturin)
- PRKCI (protein kinase C iota)
- RADX (RPA1 related single stranded DNA binding protein, X-linked)
- TALDO1 (transaldolase 1)
- TANC2 (tetratricopeptide repeat, ankyrin repeat and coiled-coil containing 2)
- TCF12 (transcription factor 12)
- UBE3C (ubiquitin protein ligase E3C)
